Lidocaine (hydrochloride)_SW480
Homo sapiens, Harmonizome dataset Tahoe Therapeutics Tahoe 100M Perturbation Atlas

Lidocaine (hydrochloride) perturbation in SW480 cell line (Tahoe Therapeutics)

Set type: drug perturbation
Association: gene-drug perturbation associations by differential expression of gene following drug perturbation
Measurement: gene expression by RNA-seq

Increased expression (100):
- MYH9 (myosin heavy chain 9)
- PLEC (plectin)
- HSP90AB1 (heat shock protein 90 alpha family class B member 1)
- EZR (ezrin)
- AHNAK (AHNAK nucleoprotein)
- NFAT5 (nuclear factor of activated T cells 5)
- ACTN4 (actinin alpha 4)
- RPL3 (ribosomal protein L3)
- SLC2A3 (solute carrier family 2 member 3)
- HSPA8 (heat shock protein family A (Hsp70) member 8)
- EEF2 (eukaryotic translation elongation factor 2)
- SPTBN1 (spectrin beta, non-erythrocytic 1)
- DSPP (dentin sialophosphoprotein)
- HUWE1 (HECT, UBA and WWE domain containing E3 ubiquitin protein ligase 1)
- HNRNPA2B1 (heterogeneous nuclear ribonucleoprotein A2/B1)
- FLNA (filamin A)
- MSI2 (musashi RNA binding protein 2)
- MACF1 (microtubule actin crosslinking factor 1)
- SLC38A2 (solute carrier family 38 member 2)
- LOC112694756 (uncharaterized LOC112694756)
- INTS6 (integrator complex subunit 6)
- H1-4 (H1.4 linker histone, cluster member)
- OGT (O-linked N-acetylglucosamine (GlcNAc) transferase)
- NKD1 (NKD inhibitor of Wnt signaling pathway 1)
- NAV2 (neuron navigator 2)
- PPIA (peptidylprolyl isomerase A)
- WWOX (WW domain containing oxidoreductase)
- PKM (pyruvate kinase M1/2)
- HNRNPU (heterogeneous nuclear ribonucleoprotein U)
- HNRNPA1 (heterogeneous nuclear ribonucleoprotein A1)
- SEPTIN9 (septin 9)
- LMO7 (LIM domain 7)
- HSP90AA1 (heat shock protein 90 alpha family class A member 1)
- ITPR2 (inositol 1,4,5-trisphosphate receptor type 2)
- DNAJC5 (DnaJ heat shock protein family (Hsp40) member C5)
- CHST11 (carbohydrate sulfotransferase 11)
- CTNNA1 (catenin alpha 1)
- APLP2 (amyloid beta precursor like protein 2)
- HDAC4 (histone deacetylase 4)
- BCL2L1 (BCL2 like 1)
- MSN (moesin)
- SLC2A1 (solute carrier family 2 member 1)
- SMURF2 (SMAD specific E3 ubiquitin protein ligase 2)
- EIF3A (eukaryotic translation initiation factor 3 subunit A)
- MKI67 (marker of proliferation Ki-67)
- EEF1A1 (eukaryotic translation elongation factor 1 alpha 1)
- DYNC1H1 (dynein cytoplasmic 1 heavy chain 1)
- ATXN1 (ataxin 1)
- RUNX1 (RUNX family transcription factor 1)
- VCL (vinculin)
- DST (dystonin)
- TEAD1 (TEA domain transcription factor 1)
- TNS3 (tensin 3)
- IGF2BP2 (insulin like growth factor 2 mRNA binding protein 2)
- MGAT5 (alpha-1,6-mannosylglycoprotein 6-beta-N-acetylglucosaminyltransferase)
- HIVEP2 (HIVEP zinc finger 2)
- AGAP1 (ArfGAP with GTPase domain, ankyrin repeat and PH domain 1)
- ANKRD11 (ankyrin repeat domain 11)
- SMAD3 (SMAD family member 3)
- DDX5 (DEAD-box helicase 5)
- TBC1D8 (TBC1 domain family member 8)
- YAP1 (Yes1 associated transcriptional regulator)
- HNRNPH1 (heterogeneous nuclear ribonucleoprotein H1)
- ASAP1 (ArfGAP with SH3 domain, ankyrin repeat and PH domain 1)
- TRIO (trio Rho guanine nucleotide exchange factor)
- PPP1R15A (protein phosphatase 1 regulatory subunit 15A)
- SYT1 (synaptotagmin 1)
- ARGLU1 (arginine and glutamate rich 1)
- SMC1A (structural maintenance of chromosomes 1A)
- PTPN14 (protein tyrosine phosphatase non-receptor type 14)
- ACTN1 (actinin alpha 1)
- WNK1 (WNK lysine deficient protein kinase 1)
- ANO6 (anoctamin 6)
- SPTAN1 (spectrin alpha, non-erythrocytic 1)
- SFPQ (splicing factor proline and glutamine rich)
- PDLIM5 (PDZ and LIM domain 5)
- EIF4G1 (eukaryotic translation initiation factor 4 gamma 1)
- FAT1 (FAT atypical cadherin 1)
- FLNB (filamin B)
- TBL1XR1 (TBL1X/Y related 1)
- NUMA1 (nuclear mitotic apparatus protein 1)
- H1-5 (H1.5 linker histone, cluster member)
- SET (SET nuclear proto-oncogene)
- CENPF (centromere protein F)
- CTNND1 (catenin delta 1)
- MYO10 (myosin X)
- POLR2A (RNA polymerase II subunit A)
- TPX2 (TPX2 microtubule nucleation factor)
- DCBLD2 (discoidin, CUB and LCCL domain containing 2)
- RCOR1 (REST corepressor 1)
- EXOC4 (exocyst complex component 4)
- TOP1 (DNA topoisomerase I)
- ASAP2 (ArfGAP with SH3 domain, ankyrin repeat and PH domain 2)
- YWHAG (tyrosine 3-monooxygenase/tryptophan 5-monooxygenase activation protein gamma)
- RPS12 (ribosomal protein S12)
- TOP2A (DNA topoisomerase II alpha)
- RERE (arginine-glutamic acid dipeptide repeats)
- ITPRID2 (ITPR interacting domain containing 2)
- SAMD4A (sterile alpha motif domain containing 4A)
- TUBB4B (tubulin beta 4B class IVb)

Decreased expression (100):
- RPL35A (ribosomal protein L35a)
- ROBO2 (roundabout guidance receptor 2)
- PTMA (prothymosin alpha)
- HMGA1 (high mobility group AT-hook 1)
- TPT1 (tumor protein, translationally-controlled 1)
- RPL9 (ribosomal protein L9)
- TMSB10 (thymosin beta 10)
- RPS8 (ribosomal protein S8)
- CCND1 (cyclin D1)
- RPS24 (ribosomal protein S24)
- PERP (p53 apoptosis effector related to PMP22)
- RPLP1 (ribosomal protein lateral stalk subunit P1)
- VIM (vimentin)
- HMGB1 (high mobility group box 1)
- CBX3 (chromobox 3)
- RPLP0 (ribosomal protein lateral stalk subunit P0)
- YWHAB (tyrosine 3-monooxygenase/tryptophan 5-monooxygenase activation protein beta)
- RPL12 (ribosomal protein L12)
- RPL34 (ribosomal protein L34)
- KPNB1 (karyopherin subunit beta 1)
- CHCHD2 (coiled-coil-helix-coiled-coil-helix domain containing 2)
- ZFP36L1 (ZFP36 like 1 zinc finger CCCH-type)
- RPS13 (ribosomal protein S13)
- MYL12A (myosin light chain 12A)
- FTL (ferritin light chain)
- SLC25A5 (solute carrier family 25 member 5)
- ZBTB20 (zinc finger and BTB domain containing 20)
- KRT19 (keratin 19)
- THOC2 (THO complex subunit 2)
- S100A4 (S100 calcium binding protein A4)
- SCD (stearoyl-CoA desaturase)
- NIPSNAP2 (nipsnap homolog 2)
- SEMA3A (semaphorin 3A)
- IGF2 (insulin like growth factor 2)
- ZMYND8 (zinc finger MYND-type containing 8)
- DEK (DEK proto-oncogene)
- KDM3A (lysine demethylase 3A)
- SLC25A36 (solute carrier family 25 member 36)
- MYL12B (myosin light chain 12B)
- LDHB (lactate dehydrogenase B)
- PHLDA1 (pleckstrin homology like domain family A member 1)
- RPL11 (ribosomal protein L11)
- MRPS6 (mitochondrial ribosomal protein S6)
- S100A6 (S100 calcium binding protein A6)
- KHDRBS1 (KH RNA binding domain containing, signal transduction associated 1)
- PSMA7 (proteasome 20S subunit alpha 7)
- DCAF7 (DDB1 and CUL4 associated factor 7)
- TMEM123 (transmembrane protein 123)
- GCC2 (GRIP and coiled-coil domain containing 2)
- H3-3B (H3.3 histone B)
- GRIK5 (glutamate ionotropic receptor kainate type subunit 5)
- INHBB (inhibin subunit beta B)
- RPS6 (ribosomal protein S6)
- EGR1 (early growth response 1)
- TPM4 (tropomyosin 4)
- RPL39 (ribosomal protein L39)
- RSL1D1 (ribosomal L1 domain containing 1)
- TMEM41B (transmembrane protein 41B)
- PDGFA (platelet derived growth factor subunit A)
- PROX1 (prospero homeobox 1)
- RPL27A (ribosomal protein L27a)
- VDAC1 (voltage dependent anion channel 1)
- PFN1 (profilin 1)
- APCDD1 (APC down-regulated 1)
- GNAS (GNAS complex locus)
- BTG1 (BTG anti-proliferation factor 1)
- RPL7L1 (ribosomal protein L7 like 1)
- ABLIM1 (actin binding LIM protein 1)
- NT5C3A (5'-nucleotidase, cytosolic IIIA)
- ADGRL2 (adhesion G protein-coupled receptor L2)
- FTH1 (ferritin heavy chain 1)
- IER3 (immediate early response 3)
- ZNF33B (zinc finger protein 33B)
- TOMM20 (translocase of outer mitochondrial membrane 20)
- IFITM2 (interferon induced transmembrane protein 2)
- IRF2BP2 (interferon regulatory factor 2 binding protein 2)
- KHSRP (KH-type splicing regulatory protein)
- MEF2A (myocyte enhancer factor 2A)
- PARK7 (Parkinsonism associated deglycase)
- SOX4 (SRY-box transcription factor 4)
- PPDPF (pancreatic progenitor cell differentiation and proliferation factor)
- TXNIP (thioredoxin interacting protein)
- MT1E (metallothionein 1E)
- NUDT4 (nudix hydrolase 4)
- YY1 (YY1 transcription factor)
- COX5A (cytochrome c oxidase subunit 5A)
- BAZ2B (bromodomain adjacent to zinc finger domain 2B)
- RPL30 (ribosomal protein L30)
- ARPC2 (actin related protein 2/3 complex subunit 2)
- FNDC3A (fibronectin type III domain containing 3A)
- RPL10A (ribosomal protein L10a)
- NME2 (NME/NM23 nucleoside diphosphate kinase 2)
- IFITM3 (interferon induced transmembrane protein 3)
- CEP57 (centrosomal protein 57)
- SMARCC1 (SWI/SNF related BAF chromatin remodeling complex subunit C1)
- P4HA1 (prolyl 4-hydroxylase subunit alpha 1)
- IGFBP3 (insulin like growth factor binding protein 3)
- KRR1 (KRR1 small subunit processome component)
- RPL36A (ribosomal protein L36a)
- PA2G4 (proliferation-associated 2G4)
